CPC014 PC3 24H-BRD-K12105018-10.0
Homo sapiens, Enrichr library LINCS L1000 Chem Pert

Set type: genes differentially expressed after treatment with a drug or compound
Resource: https://clue.io/

Up-regulated or higher (82):
CADM4, PRR14, EPAS1, DCAF11, CA4, PPP2R5B, DR1, EFCAB11, TNFAIP8, PLCE1, ATP6V0A1, UGT8, TPI1, AKIRIN2-AS1, BCL7C, GRK6, COX7A2, ITGA2B, VPS26C, CDH17, L1CAM, ETV2, LONP2, PRY, CCDC144A,
DUSP22, WSB1, RENBP, ALDH1L1, HDAC6, CPD, HOXB8, TCP11L1, NOS3, NEU2, EI24, CYP1A2, CRYZ, SRCAP, ATXN10, LHFPL6, ICAM2, BEX4, CFLAR, EPS15, CCNA2, FUBP1, DKK3, PAX4, GTPBP8,
PDPK1, ADRA2B, CAPN9, POP4, ALG8, SYNRG, APOBEC3A, ADA, HNRNPH3, RPAIN, PATJ, ITPR1, ALDH9A1, PIN1P1, NNT, HTR5A, ADH5, RELB, EIF1AX, TBC1D1, IFT74, CCND2, ATXN2L, LINC00472, BRD3OS,
TAPBPL, ZNF148, CLCNKB, ITGA7, APEH, CTNNAL1, PRPF18

Down-regulated or lower (103):
ACSBG1, ACTN4, ADAM17, ADAMTS7, ADRB2, ALAD, ALOX12, ALOX12B, AMH, AMZ2, ANKHD1, AP1M2, APC2, ARF1, ARHGAP25, ARHGEF40, ARIH2, ARL1, ARMC9, ATP6V0A2, ATP6V1D, AURKA, BDH2, BTC, CAPRIN2,
CASP2, CASP3, CD33, CD84, CDH4, CDK2, CENPM, CHAF1B, CHD7, CHD9, CHI3L1, CHKA, CNOT4, CNTNAP1, COASY, COBLL1, COL11A2, CPNE6, CRLF2, CROCC, CSRNP2, CYTL1, DEPDC5, DICER1, DKC1,
DOT1L, DSG2, DUSP4, E2F4, EED, EIF4E2, EIF4EBP1, ELF5, ESRRA, ESS2, FERMT2, FOLH1, FRAT2, GABRG2, GFER, GFI1B, GIP, GMIP, GNPDA1, GPX7, GRID2, GRIN2C, GTF2H4, GUCY1A2, GYPA,
H2AP, HADHA, HCG4, HMGCR, HNRNPU, IFNA2, IGHM, IKBKE, JMJD6, LHX1, LINC00652, LSR, OXCT1, P4HTM, PSME2, QTMAN, SATB1, SH3BP5, SLC37A4, STAT5B, TENT4A, TIMM17B, TPD52L2, TRIM2, VGLL4,
YJU2, ZC2HC1C, ZNF586
